CPC008 VCAP 24H-ncgc00182393-01-10.0
Homo sapiens, Enrichr library LINCS L1000 Chem Pert

Set type: genes differentially expressed after treatment with a drug or compound
Resource: https://clue.io/

Up-regulated or higher (108):
ABCA1, ADH5, AICDA, ALCAM, ALDH18A1, AMIGO2, AMZ2, ANKMY1, ANP32A, AP1M2, APOE, APOO, APPBP2, ARL6IP1, ARPP19, ASF1A, ASIC2, B3GALT1, B9D2, BAIAP2, BCLAF1, BNC2, C11orf71, CAV2, CCDC25,
CCDC59, CCHCR1, CCR9, CD81, CDC14A, CDC40, CDH15, CDHR1, CDT1, CGGBP1, CHRNG, CLN3, CORO2B, CORT, CREB3L1, DCTD, DEPDC1, DICER1, DIP2A, DNAI2, DNAJC6, DPM2, DPP3, DPYSL3, DPYSL4,
DSCR4, DTL, DYNC1LI1, DYRK1B, EDEM3, EGOT, ENTPD6, EPS8, ERGIC3, ERLIN1, ESR1, EZH1, FOSL2, GABRB3, GLP2R, GLRX3, GOLGA1, GPR22, GRM1, GTSE1, HADHA, HAX1, HBB, HDC, HEMK1,
HLF, HLTF, HNRNPA3, HSD17B11, HSP90B1, HSPH1, KLHL21, LYRM1, MELK, NPBWR2, NPY, PKP3, POLD4, POLG2, PRCP, PSMD9, PTGDR, PTK2B, PTPN22, RALGDS, RBM15B, REX1BD, SH3BP5, SHC1, SYNGR3,
TMEM97, TOMM70, TRIM13, TWF2, UBE3B, UTP25, ZNF132, ZNF586

Down-regulated or lower (45):
- TRAM2 (translocation associated membrane protein 2)
- ACOX1 (acyl-CoA oxidase 1)
- MTCL1 (microtubule crosslinking factor 1)
- COPB2 (coat protein complex I subunit beta 2)
- PDX1 (pancreatic and duodenal homeobox 1)
- INO80B (INO80 complex subunit B)
- HAVCR1 (hepatitis A virus cellular receptor 1)
- CCR1 (C-C motif chemokine receptor 1)
- HMBS (hydroxymethylbilane synthase)
- CYP1A2 (cytochrome P450 family 1 subfamily A member 2)
- ECEL1 (endothelin converting enzyme like 1)
- MYO10 (myosin X)
- IARS2 (isoleucyl-tRNA synthetase 2, mitochondrial)
- FBXO11 (F-box protein 11)
- C1orf56 (chromosome 1 open reading frame 56)
- NFIB (nuclear factor I B)
- GATA3 (GATA binding protein 3)
- LINC01565 (long independently transcribed non-coding RNA 1565)
- KCNJ13 (potassium inwardly rectifying channel subfamily J member 13)
- IFT122 (intraflagellar transport 122)
- IFNA14 (interferon alpha 14)
- PPIE (peptidylprolyl isomerase E)
- ZNF821 (zinc finger protein 821)
- KARS1 (lysyl-tRNA synthetase 1)
- IPO7 (importin 7)
- HUNK (hormonally up-regulated Neu-associated kinase)
- WSB1 (WD repeat and SOCS box containing 1)
- FSD1 (fibronectin type III and SPRY domain containing 1)
- ATP2A3 (ATPase sarcoplasmic/endoplasmic reticulum Ca2+ transporting 3)
- POU3F2 (POU class 3 homeobox 2)
- RASA1 (RAS p21 protein activator 1)
- CDK10 (cyclin dependent kinase 10)
- ITCH (itchy E3 ubiquitin protein ligase)
- EPS8L2 (EPS8 signaling adaptor L2)
- CEP85 (centrosomal protein 85)
- OSBPL7 (oxysterol binding protein like 7)
- GOLT1B (golgi transport 1B)
- COPS7B (COP9 signalosome subunit 7B)
- RECK (reversion inducing cysteine rich protein with kazal motifs)
- NUP210 (nucleoporin 210)
- ATXN1 (ataxin 1)
- COL4A3 (collagen type IV alpha 3 chain)
- ZNF83 (zinc finger protein 83)
- FGA (fibrinogen alpha chain)
- KRT31 (keratin 31)
